Tridihexethyl
Homo sapiens, Enrichr library LINCS L1000 Chem Pert Consensus Sigs

Set type: genes differentially expressed after treatment with a drug or compound
Resource: https://maayanlab.cloud/sigcom-lincs/#/Download

Up-regulated or higher (246):
SASH1, RHOB, TMEM14A, PRR5, KPNA2, SORD, SUB1, ARHGEF3, PROS1, MAGED1, UBQLN2, LAMP1, TBC1D31, MSLN, RPA1, GZMH, PCP4, MBP, LGR5, AKT1, SCEL, ZHX2, HDAC9, WBP2, PIR,
PLAC8, SLCO4A1, MFHAS1, SPRY2, KRT15, AIM2, STK26, RNF130, CDK2AP1, NCK1, TTC3, GNAS, TNNC1, SPON2, GTPBP8, TOR1AIP1, PNISR, LMNA, MAGEA3, COMT, SERPINB3, GMPR, SYT1, TCF12, CD69,
CTSB, PDHX, SHOX2, SERPINB4, LEF1, TIA1, CDK6, POU2AF1, MARCKSL1, SLC2A10, SYNJ2, LCN2, BCR, MMP7, LGALS3BP, ARID4B, MUC5B, TAC1, TNFRSF1A, IL27RA, RAB27A, SPRR3, CD99, EHD3, TRRAP,
SEMA4D, SFTPA2, KRT13, SYCP2, SACS, SPG11, S100A2, PTPRZ1, INPP5A, ISOC1, ASXL2, CLEC2B, MFSD12, SLC35F2, FKBP1B, TGM2, USP18, MPPED2, TMPRSS11E, VSNL1, STXBP6, MACF1, MBTPS1, ZMYM2, ACBD3,
EIF1AY, IL1R2, SFTPB, DUOX2, TNFRSF10B, ANO1, MAGEA6, TRAT1, GPNMB, MYO10, SLC2A1, TACSTD2, FAM3C, MAPK6, CD96, LY6D, CANT1, SLC7A1, MMP10, PIEZO1, TFF1, TFF3, COL18A1, DPP4, TSPAN13,
CSRP2, RASIP1, GSTA4, TBC1D4, HOPX, TSPAN7, PDIA4, CREG1, MERTK, BORA, IL2RG, COL14A1, TBX2, MICAL3, HNRNPM, CD9, KDELR3, SNX7, KDM5D, PACSIN3, SELL, IFI16, MTUS1, U2AF1, SERPINA1,
CALB1, TBL1X, VOPP1, RLN1, DDX3Y, MOXD1, SALL1, ACTN4, GIMAP4, BTBD3, SEC24A, TMEM131, A2M, SYNE2, NPTN, GALNT12, MAGEA1, RBM26, TBCD, GMDS, PLXND1, SLC7A11, HLF, KIF5B, SELE,
GABRP, MYBPC1, RESF1, UBE3B, GALNT11, NES, PRF1, AKR7A2, EXOC1, CAMKK2, GDF15, CSK, DLC1, USP9Y, KCNN2, RPS4Y1, CST7, ENO2, NFKBIB, CUEDC1, OLFM1, SERTAD2, ETV1, FGFR3, ZNF518A,
FABP5, CFI, IGFBP1, DCLK1, PAPSS1, ABHD2, NOS3, HSP90B1, HK2, PSMD10, ZMIZ1, BCHE, FANCL, CEP55, RCBTB1, TENM1, GLG1, RAB14, MUC16, TLE1, CCL20, PUF60, DHRS2, LAMB3, PRRC2C,
HMG20B, ATP6V0E2, PEMT, EMP1, RNF144A, IGFBP2, LY6E, SNAP23, ALDH5A1, PLCB1, MAGEA12, TMPRSS4, DYRK1A, MUC4, TMPRSS2, SELENOP, SMS, PAK1IP1, SERINC5, BMP7, RIPOR2

Down-regulated or lower (246):
TFPI2, GRB7, CILP, ACOT9, TST, GALC, HSD17B11, TEX30, PIP, ZNF586, SLC1A1, MMD, DEFA4, FBXO21, NFIB, CHRNA3, AK4, TMC5, NRP1, UGT2B28, ALDH2, BASP1, GULP1, PTGER3, CAST,
RFTN1, S100A8, FHL1, AHR, PSMD2, GREM1, IRS2, RND3, TSPYL5, ALDH1A3, ZBTB18, MRPS16, PHYH, AREG, ZNF91, HAL, EIF2S3, RNASE2, SULF1, ZNF423, NR3C1, PCNA, ISG15, IL17RB, NNMT,
CXCL12, SIRPA, THY1, SLC22A4, INHBA, LIMCH1, ACAT2, FABP1, FHOD3, CA4, THBS1, LPL, FEZ1, CD59, LGALS4, IFITM1, GPRC5B, KRT81, SGK1, MGAM, PRSS3, ABHD5, EPS8L2, SEMA6A, HTATIP2,
SLPI, TFRC, SOD2, ZG16, SNAI2, SLC26A3, PDK4, L1CAM, GPX3, RBP4, GAS1, INAVA, LTF, SCGB1D2, VEGFC, BICC1, FTH1, ADAMTS5, RARRES1, SEMA5A, CYB5A, CFB, IDH3B, PCK1, GBA3,
AOX1, DLD, NPY1R, VNN1, TNFAIP6, AKT3, ARMCX1, IQCK, BTG1, CYP51A1, TSPAN4, SERPING1, DNAJB9, FN1, NPRL2, SYNDIG1, FADS1, DSTN, EREG, CTDSPL, NOL3, UCHL1, LXN, GUCA2A, FST,
AZGP1, MT1M, ARHGAP29, NT5E, RASSF2, VPS35, MAMLD1, CHGB, ARG1, DNAJC6, GNG4, GHITM, CGA, ACTA2, CRISPLD2, MARCKS, BEX4, MT1F, ADM, FOSB, DMXL2, REEP1, PTP4A1, TFDP2, SCD,
CAV1, NSG1, SDC4, SERPINA3, FGF13, THBS2, AKR1B1, OPN3, DAB2, THBD, CCN5, IRAK3, MPC1, CREM, GAS6, PPA1, CTSG, IL13RA1, SLC38A1, CCL21, CAV2, GNA11, HSD17B2, PLN, KLHDC2,
DHCR24, VAMP8, BPI, IL7R, MMP9, KPNA6, TMEM223, CLC, LDHB, CFD, DSE, CRIP1, IFIT2, MTMR11, SLC24A3, DKK1, SLC31A2, CDC42, PRKAR2B, CHP2, TNFAIP3, SERPINE2, AMIGO2, IFIT1, GOLGA8A,
PRG2, CCL2, GABRE, IGFBP5, PLIN2, TFPI, BTG2, CYBRD1, GATM, KRT23, ALDOB, KLK5, KYNU, FABP4, ADAM8, DCTPP1, SOX9, MAP7, TREM1, NPEPL1, GHR, NPIPB3, MPO, SCGB2A2, ADIPOQ,
PLAAT3, ELANE, VCAN, MICAL2, PBLD, SERPINB7, POLR2I, TOMM34, HMGCS1, GAL, ECHDC3, LGALS1, POLE3, PYCARD, CYBB, ATP6V1D, CA2, CD52, VIM, G0S2, COCH
